# MGS332 C2c12 myotube palmitate treated v control GSE6766

Organism: Homo sapiens
Source: Enrichr library SysMyo Muscle Gene Sets
Set type: genes differentially expressed in disease samples or models against controls
Resource: http://sys-myo.rhcloud.com/

Down-regulated or lower (300):
1110001A16RIK, 3830406C13RIK, ABHD8, ACAD11, ACKR3, ACSL6, ADAMTS5, AGRN, AIDA, ALDH3A1, ALDH6A1, ANGPT1, ANGPTL2, ANKRD44, ANLN, ANTXR1, APOD, APPL2, AURKB, B3GALNT1, BICC1, BIRC5, BLVRA, BMP4, BUB1,
C1QTNF3, C1RA, C1S, CALML4, CASP1, CASP12, CAVIN2, CAVIN3, CBR2, CCDC34, CCDC80, CCL11, CCL8, CCNB2, CCNE2, CCPG1, CD200, CDC25B, CDCA3, CDCA5, CDKN2D, CENPK, CFH, CHAF1B, CLMP,
CNTLN, COL1A1, COL1A2, COL3A1, COL6A1, COL6A2, COL6A3, COLEC12, CP, CRIP1, CROT, CRTAP, CRYBG1, CSAD, CSRP2, CTDSP2, CTLA2A, CTSS, CXCL12, CXCL9, CXCR4, CYP1B1, DCK, DCN, DHX58,
DNM3OS, DPYSL3, E2F8, EBPL, ECT2, EFEMP1, EMB, ENPP1, ENTREP3, EPHB6, ERAP1, ERMP1, ETAA1, F2R, FAM111A, FAM117A, FBLN2, FBLN5, FBN1, FGF7, FHOD3, FIGNL1, FKBP7, FMO1, FNDC1,
FSTL1, FYCO1, FZD2, G0S2, GALK2, GAS1, GAS6, GBP1, GBP2, GBP3, GBP7, GHR, GLRB, GMNN, GRB14, GSN, GSTM1, H2AZ2, HACD4, HAS2, HCFC1R1, HEXB, HGF, HSD11B1, HSD17B11,
IDH1, IFI27L2A, IFI44, IFI44L, IFI47, IFITM1, IGF1, IGFBP5, IGTP, IIGP1, IKBIP, IL15, IL18, INHBB, IRGM2, ISLR, ITGB5, KLHL5, L3HYPDH, LGALS3BP, LIFR, LIG1, LOC100861853, LOXL1, LOXL3,
LTBP2, LXN, MAD2L1, MAN2A1, MATN2, MBNL1, MBOAT1, MCM4, MCM5, MCM6, MELK, MEST, MGP, MGST1, MGST2, MGST3, MIS18A, MMP14, MMP2, MRC2, MRPL18, MS4A4D, MSH2, MTCH1, MX1,
MXRA8, MYL12B, MYL9, MYOD1, NCAPD2, NCAPG2, NCAPH, NEDD9, NEK7, NFIB, NFIX, NID2, NMI, NR2F1, NREP, NRM, NT5DC2, NUSAP1, OAS3, OGN, OLFML2B, OLFML3, OXCT1, P3H4, PARP12,
PARP14, PARP9, PBK, PBXIP1, PCDHB21, PCOLCE, PCOLCE2, PDGFRB, PEG3, PGAM2, PKD1, PLAAT3, PLAC8, PLSCR2, PMP22, POLE, PON3, POSTN, PPA2, PPM1M, PRDX4, PRELP, PRIM1, PRIM2, PRKRA,
PRRX2, PSIP1, PSMB10, PSMB8, PSMB9, PTN, RAB13, RACGAP1, RAD51, RAD54L, RBL1, RBL2, RCN3, RDM1, RECK, RFC3, RFLNB, RHOJ, RIN2, RNASE4, RNASEH2C, RNF145, ROBO1, RPA1, RSRC1,
RTN2, S100A4, SAMHD1, SCX, SEC16B, SELENOM, SELENOP, SERPING1, SFRP2, SGO1, SH3BGRL, SHCBP1, SIX1, SLC1A3, SLIT2, SMC2, SMOC2, SOD3, SP100, SPC25, SRPX2, ST3GAL5, STAT1, TAP2, TCF19,
TCF4, TENM3, THBS1, THBS2, TK1, TLR3, TMEFF2, TMEM119, TMEM98, TMTC4, TNFAIP8, TOP2A, TOPBP1, TRIM30A, TTK, TUSC3, UBA7, UBE2L6, UBE2T, VDR, VEGFD, VKORC1, VWA5A, WDR6, ZFP810

Study: GSE6766
